Gene set: Levobupivacaine (hydrochloride)_SK-MEL-2
Species: Homo sapiens
Database: Harmonizome dataset Tahoe Therapeutics Tahoe 100M Perturbation Atlas
Description: Levobupivacaine (hydrochloride) perturbation in SK-MEL-2 cell line (Tahoe Therapeutics)
Set type: drug perturbation
Association: gene-drug perturbation associations by differential expression of gene following drug perturbation
Measurement: gene expression by RNA-seq

Increased expression (100):
FMN1, AKAP12, EEF2, FRMD4A, LSAMP, FLNA, LINGO2, GBE1, IMMP2L, HSP90AB1, FNDC3B, TXNRD1, DYNC1H1, CLIP4, PPFIA1, SLC39A11, SOD2, NAV2, CTNNA1, XRCC6, SPTBN1, UBR4, GOLGA4, HSP90B1, TPM3,
SREBF2, RPL3, HDAC9, PABPC1, HUWE1, HSPA5, HSPA9, ICAM1, TFDP2, HSPA8, CD59, CXCL8, DCBLD2, FSTL5, NPM1, ERBIN, CANX, IL1RAPL1, GOLGB1, TCF20, NEDD4L, BNIP3L, FMNL2, FRMD5, TCOF1,
FHIT, PLEC, KAZN, YWHAG, PRELID2, SMYD3, COG5, CAMTA1, RB1CC1, DNAJC5, SMURF1, NF1, LOC112694756, SRRM2, EIF3A, EHBP1, CALD1, YEATS2, DENND1A, PRKAR1A, SFTPA2, NOTCH2, BRIP1, IGFN1, IGF2BP2,
PSME4, FAM219A, AGAP1, TRIO, PTPRG, DNAJB6, RUNX1, SEPTIN9, TBC1D5, PRKDC, PTTG1IP, COA1, MYH9, TRIM33, GPRC5A, EEF1A1, XPNPEP3, ZC3H12B, SNX9, RHOA, CALU, MACF1, ARIH1, ACTN1, DIAPH1

Decreased expression (100):
- GAPDH (glyceraldehyde-3-phosphate dehydrogenase)
- NLGN1 (neuroligin 1)
- FTL (ferritin light chain)
- MT2A (metallothionein 2A)
- TMSB10 (thymosin beta 10)
- PTMA (prothymosin alpha)
- NRG3 (neuregulin 3)
- SERPINA3 (serpin family A member 3)
- RPL35A (ribosomal protein L35a)
- RPS6 (ribosomal protein S6)
- IFI6 (interferon alpha inducible protein 6)
- B2M (beta-2-microglobulin)
- RPLP1 (ribosomal protein lateral stalk subunit P1)
- RPS19 (ribosomal protein S19)
- PFKFB4 (6-phosphofructo-2-kinase/fructose-2,6-biphosphatase 4)
- RPS3 (ribosomal protein S3)
- HSP90AA1 (heat shock protein 90 alpha family class A member 1)
- NUCKS1 (nuclear casein kinase and cyclin dependent kinase substrate 1)
- ENO2 (enolase 2)
- NAP1L1 (nucleosome assembly protein 1 like 1)
- VIM (vimentin)
- CTNNB1 (catenin beta 1)
- RPLP2 (ribosomal protein lateral stalk subunit P2)
- RPL32 (ribosomal protein L32)
- ACTG1 (actin gamma 1)
- RPL23 (ribosomal protein L23)
- PKM (pyruvate kinase M1/2)
- S100A9 (S100 calcium binding protein A9)
- APOD (apolipoprotein D)
- QKI (QKI, KH domain containing RNA binding)
- S100A10 (S100 calcium binding protein A10)
- LGALS1 (galectin 1)
- RPL34 (ribosomal protein L34)
- RPS27 (ribosomal protein S27)
- TRA2A (transformer 2 alpha homolog)
- WSB1 (WD repeat and SOCS box containing 1)
- SPARC (secreted protein acidic and cysteine rich)
- IFIH1 (interferon induced with helicase C domain 1)
- TPI1 (triosephosphate isomerase 1)
- LITAF (lipopolysaccharide induced TNF factor)
- SLC38A2 (solute carrier family 38 member 2)
- IFITM3 (interferon induced transmembrane protein 3)
- BZW2 (basic leucine zipper and W2 domains 2)
- S100A6 (S100 calcium binding protein A6)
- ENO1 (enolase 1)
- HDAC3 (histone deacetylase 3)
- KDM5B (lysine demethylase 5B)
- TOP2A (DNA topoisomerase II alpha)
- RPS5 (ribosomal protein S5)
- IGFBP3 (insulin like growth factor binding protein 3)
- RPL37A (ribosomal protein L37a)
- WDR45B (WD repeat domain 45B)
- RPS23 (ribosomal protein S23)
- TPT1 (tumor protein, translationally-controlled 1)
- RPL11 (ribosomal protein L11)
- RNF213 (ring finger protein 213)
- RPL35 (ribosomal protein L35)
- BMPR2 (bone morphogenetic protein receptor type 2)
- DDIT4 (DNA damage inducible transcript 4)
- AUTS2 (activator of transcription and developmental regulator AUTS2)
- IFI44L (interferon induced protein 44 like)
- LEF1 (lymphoid enhancer binding factor 1)
- RPS29 (ribosomal protein S29)
- YWHAB (tyrosine 3-monooxygenase/tryptophan 5-monooxygenase activation protein beta)
- IER3 (immediate early response 3)
- INTS6 (integrator complex subunit 6)
- RPL31 (ribosomal protein L31)
- ANGPTL4 (angiopoietin like 4)
- HMGA1 (high mobility group AT-hook 1)
- PHLDA1 (pleckstrin homology like domain family A member 1)
- CENPF (centromere protein F)
- ARL6IP1 (ARL6 interacting reticulophagy regulator 1)
- MT1X (metallothionein 1X)
- INSIG2 (insulin induced gene 2)
- SLC25A36 (solute carrier family 25 member 36)
- RPS6KA5 (ribosomal protein S6 kinase A5)
- RPL36 (ribosomal protein L36)
- KDM3A (lysine demethylase 3A)
- RPL28 (ribosomal protein L28)
- NT5C3A (5'-nucleotidase, cytosolic IIIA)
- ECT2 (epithelial cell transforming 2)
- ASTN2 (astrotactin 2)
- RPL8 (ribosomal protein L8)
- STAT1 (signal transducer and activator of transcription 1)
- CLEC1B (C-type lectin domain family 1 member B)
- SLC2A3 (solute carrier family 2 member 3)
- RPS21 (ribosomal protein S21)
- EGR1 (early growth response 1)
- DUSP6 (dual specificity phosphatase 6)
- RPS8 (ribosomal protein S8)
- LGALS3 (galectin 3)
- SLC38A1 (solute carrier family 38 member 1)
- RPL19 (ribosomal protein L19)
- SSBP3 (single stranded DNA binding protein 3)
- TIMP1 (TIMP metallopeptidase inhibitor 1)
- KHDRBS3 (KH RNA binding domain containing, signal transduction associated 3)
- SRP14 (signal recognition particle 14)
- MBD5 (methyl-CpG binding domain protein 5)
- RPL12 (ribosomal protein L12)
- RPL17-C18orf32 (RPL17-C18orf32 readthrough)
